MAPKAPK2
Homo sapiens, Enrichr library LINCS L1000 CRISPR KO Consensus Sigs

Set type: genes differentially expressed after knockdown, knockout, mutation or overexpression of the named gene
Resource: https://maayanlab.cloud/sigcom-lincs/#/Download

Up-regulated or higher (241):
IMPDH2, TAOK3, CD59, ALDH1A2, OSMR, STX4, MEIS1, TCEAL9, TUBB6, ALDH1A3, GATM, YBX3, SERPINE2, SWAP70, LYN, DDX60, IFI44L, CAV1, ASRGL1, MYCN, ALCAM, S100A7, FAR2, DEPTOR, LMO2,
XAF1, SGK1, SLC25A6, OGN, SH3GLB2, EHF, PRPS2, DOCK4, ACP6, RNFT1, ADO, APLP2, NEU1, ATF3, FEM1C, ITGA4, LITAF, TSPAN5, TPSB2, KMO, FABP7, PEG3, ATP6V0E1, LIMA1, KIF20A,
GRAMD2B, SCGB1A1, EGR2, SKAP2, GLT8D1, COL4A5, LGALS1, IGF1, SLC6A14, PLPP2, OAS2, CDS1, WT1, HNMT, SLC26A2, IL18, IFI44, MCOLN1, CDK14, DRAM1, EIF3M, TNFAIP6, TMEM45A, GPRC5A, CDH3,
PIP, ZBED8, TPSAB1, C3, GNAS, ADD3, OLR1, PDP1, F3, VTCN1, PLK2, OAS1, ALDH3B2, RBP1, SERPINH1, CEMIP, CLDN8, GDE1, HMOX1, GRB7, IFIT1, SH3YL1, CDC37, MMP10, PLAGL1,
FAM13B, HS3ST1, CD1E, MUC16, CTNNA2, OXR1, LAMP3, CXCL8, DRC9, NME5, SELENOP, CSTA, MARCKS, ABLIM1, ZBTB10, GAS1, SCGB2A1, STOM, VLDLR, FJX1, HERC6, IFIT5, IFIH1, USP18, ENC1,
TSEN2, CPM, GPNMB, SLC5A6, PLEKHF2, SPAG16, EDN3, GALNT6, CD52, CCNE2, FNBP1, ATP6V1C1, SERPINA5, RNPS1, PRKAR2B, SLC15A2, STK17A, ZSCAN31, STK10, NLGN4X, GTPBP8, NME1, TOM1L1, NPIPB3, IFI6,
RELB, DCAF16, BEX3, RPL36, FXYD3, MMP1, MX1, CSPG5, SLC44A4, PRAME, TIMM8B, NPM1, DHX40, CSRP2, TOB1, PLPPR4, SPRED2, KRT23, LGALS9, LY96, RSAD2, HLA-DQA1, CYP1B1, SOBP, CXCL2,
TACSTD2, RARRES1, UBL5, GNG11, LIMS1, ISG15, PRSS8, RGS10, SPART, OAS3, PTRH2, OSR2, SFRP4, DNAJC10, IL20RA, ACTA2, TRPS1, DEFB1, AZIN1, IFI27, TNFSF10, MSX1, ANXA4, COL15A1, DHRS2,
MLF1, EIF3E, EMX2, SDCBP, HPGD, DLK1, GREB1, SLC2A5, HERC5, TCTA, LXN, RASSF2, CAPRIN2, ANXA1, BCL2A1, ADAM12, TUBA1A, MFAP3L, GABRP, COPS7A, RESF1, MDK, ZNF652, DKK1, DCN,
MYBPC1, GCA, ST14, VAV3, RAMP1, TMSB15A, PDZD2, LRIF1, TAF7, RPS4Y1, SLPI, PAPSS2, DIO2, CAMLG, DNM1L, TBC1D9B

Down-regulated or lower (244):
PRUNE2, PTPRE, NPY1R, SLC27A3, ECHDC3, AQP1, IRS2, LSM5, KIF5B, TP53BP2, SERPING1, CA12, RIMS3, ADA2, UBR4, STON1, MMP12, RAP2A, CEACAM5, VAMP5, UCP2, GZMB, EIF2D, CDK18, USP13,
NMB, MSRB2, BHMT2, SELENBP1, NAV2, AKR1C3, CAPN2, SLC2A1, MAST4, CAPG, APOBEC3G, GAB2, CD3D, PLAAT3, MAGED1, BHMT, GPI, IPO9, TCF7L1, HGF, MT1F, CD46, TMEM176B, TNFRSF21, KLK12,
HEATR1, CYFIP2, S100A6, CES1, HDGF, MAPKAPK2, HACD1, NUMA1, ZBTB18, PGD, NVL, EPHX1, ABCB6, PPP1R16B, MT1HL1, AZU1, NINL, CENPF, CYP2A6, AKR1B10, GZMK, NKG7, CACNA2D2, RNASE2, CDH1,
KLRB1, S100A12, CCNB1, LPGAT1, SLC4A1, SLC7A5, ENAH, PCNA, CDC42BPB, GZMH, MID1IP1, PON3, PPP2R5A, CSRP1, IL2RB, UPF3A, MNDA, SMAD7, FGB, ANP32E, SERPINB1, PLXND1, AGT, AREG, SVIL,
IRS1, MAP1B, IFNG, CST7, PKM, TOR3A, BMI1, APOA2, CPS1, CDC20, MT1E, SDC1, GLS2, ALDH2, HNRNPD, TGFB1, POU2AF1, AGTR1, SUPV3L1, CCNI, CXCL9, CTSG, CST3, IARS2, FH,
CEACAM6, MT1G, CDH17, HBD, GSTP1, FGA, CD9, COL1A2, AHSP, AUTS2, PDE4D, PNN, CD200, KCTD14, TGOLN2, PDE10A, SRF, DYNC1H1, ATP2A3, TSPAN7, SDC4, PPFIA1, FGG, TOMM20, RNPEP,
KRT16, TECR, STEAP3, HEBP2, COL9A2, HEPH, MZB1, STUB1, PFKFB3, ENPP2, SAP30, HLA-DQB1, ACKR3, CAB39, HSPB1, SMAD6, AKR1C1, TUBA4A, COL6A3, SMCO4, TFF1, RARRES2, SMG7, DNAJA3, CDH16,
TRPA1, MS4A3, FLOT1, CPE, RNASE3, PRTN3, ABTB2, GPX2, TMEM176A, KIF14, MST1, JADE1, MICAL1, BGN, HCFC1, CHMP4A, MAL, ZNF580, AKR1C2, ALAS2, BMP2, TTR, NUCKS1, PSMD1, JCHAIN,
CD27, ITK, BRD4, CALCA, PYGB, ITPR3, CYP26A1, SETBP1, SEMA3F, VAMP1, DENND1B, ACTN4, ELANE, HYAL1, CHMP6, FCER1G, RPP38, NNMT, PTP4A3, ORM1, ZC3H11A, UCHL1, ALDOA, SERPINA1, CRLF1,
ST6GALNAC2, TFF3, CEACAM7, CD38, DACH1, CDK11A, ACD, PCP4, MYH10, ADCY1, RAB38, IGFBP5, GRB14, MT1H, PRF1, RRBP1, AOPEP, GPX3, NTS
